Set: TOP1
Organism: Homo sapiens
Source: Harmonizome dataset CM4AI KOLF21J CRISPRi Gene Perturbation Atlas
Set type: gene perturbation
Association: gene-gene perturbation associations by differential expression of gene A following perturbation of gene B
Measurement: gene expression by RNA-seq
topoisomerase (DNA) I. This gene encodes a DNA topoisomerase, an enzyme that controls and alters the topologic states of DNA during transcription. This enzyme catalyzes the transient breaking and rejoining of a single strand of DNA which allows the strands to pass through one another, thus altering the topology of DNA. This gene is localized to chromosome 20 and has pseudogenes which reside on chromosomes 1 and 22. [provided by RefSeq, Jul 2008] (NCBI Entrez Gene Database, 7150)

Increased expression (392):
GP1BB, RASA4, SIM1, CLUL1, ATP13A5, TMEM40, UROC1, SPINK13, LEKR1, PRDM6, NTN5, ASGR2, PLEK2, VIT, ERVFRD-1, DAO, UPP2, FAM178B, NDRG1, EFCAB12, UPK1B, LY6G6C, EFCAB3, MRPL53, PTAFR,
SLC15A5, MUSK, ASCL5, BAHCC1, PDYN, B3GALT2, HIC1, R3HDML, TNNI1, ZNF556, TAL2, ADRA1B, ZNF560, RFPL2, SLC15A4, MAGED4, KCNJ4, IL5RA, MS4A15, SPINK14, FFAR4, PRL, EVPL, SLC22A7, CIB4,
GALNT5, OR14A2, STOML3, GCSAML, ALG10, SLX1A, TGM3, IFNK, A1CF, TMPRSS13, NNMT, LRRC31, CACNG3, ICAM2, SLC22A6, EPHB3, STAP1, FGF6, TWIST1, SPDEF, GRM2, ANXA2R, KRTAP13-4, MMRN1, AREG,
GHRH, NEUROD4, LRRC38, SPATA31H1, PNLIPRP2, PNLIPRP1, MYH8, RHCG, MUSTN1, IGSF22, ABCA9, GATA1, LAMTOR5, LRRC72, OR10AG1, TAS1R1, ALX4, ZNF726, GBP4, MAP3K4-AS1, CIMAP1B, C17orf113, LOC124903372, MDFIC2, H4C12,
GLYATL1B, ARMH2, ODAPH, DEPP1, STING1, NECTIN4, OR2D2, GJD2, PRR4, GJA3, CST11, DNAJC5G, ST6GALNAC2, MAP3K7CL, VTN, SDR9C7, CELF3, SPINK6, SCGB3A1, DNASE1L2, UGT1A8, GJA5, PLVAP, BAX, C1QTNF9,
APOBEC1, NHLRC4, IL6, SCRT2, MAG, ARL5C, PCDHB14, LOC107986837, IZUMO4, PTTG2, ELAVL4, CELA3B, CTXN3, CAGE1, LAMB4, SLC14A1, LMX1A, ALAS2, ZNF843, SPATA25, TEX12, EVPLL, CALML6, CDRT15L2, IER5L,
ALOX5AP, FAM25A, EGR2, IL40, TYR, NYX, PLA2G5, S100A14, SLC4A1, GRK1, TF, C18orf63, NLRC3, LRRIQ3, OXGR1, KLHL41, PHLDA3, CD200R1, CDH10, EPHA5, TBX1, DMRT1, TRIM55, TTC22, CHRM1,
POTEI, GOLGA8K, CHAT, FGF10, VTCN1, CXCR6, PATE2, SRD5A2, P2RX3, BTG4, LAMP3, NUTM2A, POTEF, SST, ANKS4B, ADGRF5, IGFBP3, TRAM1L1, F8A1, ITGA1, NDUFAF7, NEK10, ATL3, KERA, FAM133A,
GFRA1, RMI2, BMPER, RPLP1, TPM1, MAP4K4, RPL41, TNC, ATL1, PMVK, MYL6, APELA, NRBP2, MAP3K5, DYNC2I2, PRELID1, DALRD3, PARP1, BKGD, ATP6V1G1, C11orf58, MTMR14, PRKCE, TMEM150C, INPPL1,
TIMM10, XTBD1, CCDC172, PFN1, OR56A1, NRIP2, MYL3, LOC122526780, ECT2L, CA4, SLC35E3, VCX, JPT1, NAA38, ZNF75D, HECW2, ZBTB41, PLXNB2, ZNF610, GAL, MSRB3, RND3, BCLAF1, SUCO, BLOC1S5,
CPA2, CNTFR, RORA, REP15, MICU2, EDNRB, TOLLIP, ZNF70, FAM81A, MERTK, SLC71A1, LETMD1, CNOT4, NOP2, SNTB2, NMT2, SACK1H, VCL, DPY19L3, RGS7BP, RBP1, SERF2, EFEMP1, MRFAP1L2, UXT,
TTLL2, PMEL, TMCO1, DDIT4L, WDR55, PSMD6, MTERF4, MIF, TXNDC16, OR4D1, RNASE4, DYRK4, DSC3, TRMT1, CARD11, PLIN2, PLPP6, ARL6IP1, FAM131B, CFAP298, MRPL22, RPS27L, NFIB, PLAAT5, ATP2B2,
VSIG1, CPVL, MAGI2, TIMM22, PAQR3, UNC119, SORBS2, ZFYVE16, EBPL, CORO1A, FUT9, GPR37, SLC33A1, RAB5IF, CLMP, FOXH1, PSMD10, NPM3, OSTM1, TMUB2, TRIML2, AKNA, CLEC2D, SNX7, TRNAU1AP,
CLHC1, TES, TMEM255B, CHST9, OSTC, MTG1, SRSF8, MBTPS1, CNKSR2, TACO1, CTNNA1, PIGT, CKLF, MRI1, PCGF5, ITGB1BP1, CNOT11, BBLN, DSEL, GEM, DNM1L, PURG, PRDM10, TMEM185A, MSH4,
TMEM160, ZNF440, LZTR1, INTS14, DNAJC8, APLP1, COBLL1, GALC, MARK4, RPS23, CLIC1, IFITM2, MYL9, PSMG4, NPW, PIP5K1B, PLPPR5, TCEA1, TSR3, BTG2, TNFAIP2, NDUFV1, ZSCAN20, ARMC9, COX7A2,
ZBTB4, ANKRD9, ERLIN2, DOCK2, CCDC59, RAB6B, PCOLCE, SPRED1, NR2F6, PNP, STMP1, PAN3, KDSR, SETDB2, SNCG, INTS1, MRPS7

Decreased expression (266):
NATD1, SAXO1, SPN, RASL10A, RPL23, GPAT3, CTPS1, SMAD9, RPS14, BTBD1, PILRA, PANK1, SYN3, PTMA, GADD45B, ACSL5, TBXA2R, IL11, SLC22A14, AMN, PPP1R14C, CACNG2, PCDHB10, SLC34A2, PIWIL3,
NPPA, NHLRC1, RP1, SOX4, LY6L, DAPP1, TMEM225B, BTBD19, NLRP10, H4C13, CFAP119, FCER1G, C5orf58, RAI2, SLC46A2, DCST2, FAM229A, LOXL4, GSG1, MTHFD2, DLGAP1, PKP4, ADPRHL1, PPIG, C22orf39,
BNC2, GRK6, ALOX12B, CATSPERQ, VDAC1, NCAM1, NCK2, ANKRD11, CNOT1, UBE2K, CD46, SPCS3, ATF4, IFI27L1, PADI3, TAF4B, KCTD1, RPS10, GNA12, EIF1, RPL5, PHGDH, PKIB, PRKDC, TTK,
ROBO2, ZKSCAN5, HESX1, OGFOD3, SLC3A2, RPL37, C10orf88, RPS2, ACADSB, RPL26, CDH13, PHF21B, ZMYM2, TNS2, WDR5B, RPL6, RNGTT, HNRNPA1, HNRNPR, LRP6, SKIL, WWC2, RPL22L1, SPATS2, DAP3,
RAB3IL1, RBPMS, KSR2, SUGCT, PRRT1, SEMA4F, CCK, ZNF385D, SLC30A7, ATG4B, FAM217A, HSP90AB1, SNX18, EIF2S3, LRRC4, PLAC1, ZNF496, RPS24, ARNT, ANKS1B, DPH6, CD248, STAC3, PCBP2, PPP2R2B,
ITGB5, PTBP2, PTPMT1, RPS4X, SEC11C, HTR7, HSPD1, STAT5B, LDHB, WNK2, TMBIM6, PPP4R2, RPL3, ZFP36L2, KNL1, EIF4E, ASNS, CDK4, KCNB2, EHBP1, ITPR2, CSNK2A1, HNRNPDL, MCM4, LASP1,
BTD, ZBTB7B, KPNA1, DYDC2, NFIA, ELMO3, ACP1, ABCC3, FEZF1, OPCML, BCL2L13, KLHL10, TAF9, EIF4EBP1, RPL21, RAB24, PCLAF, CCDC134, POLR1A, WDR91, NUDT6, TCF7L1, NSF, QTRT2, FAM43A,
MYORG, ARHGAP9, LDHAL6A, TEX11, KIAA2012, TMEM121B, ARHGEF33, CD52, GSG1L, LHX1, KIF1A, GART, PIP5K1A, RPUSD4, CDR2, NLRP12, MEGF9, DDX5, NF1, EEF1A1, MTHFD1L, RPL9, MYSM1, NYNRIN, TOX3,
STOML2, RPLP0, TUG1, PANK3, SCN5A, RABGAP1L, FANCB, ZFP36L1, TOP1, MRPL30, ABCE1, WWP1, ZNF571, JPH1, SIRAL1, HACD3, MSH2, NAA15, PLEKHM1, EAPP, TNPO3, MOB1B, SUCLG2, ZNF514, SENP3,
TERF1, HOMER2, GIGYF1, NR1H3, AUTS2, PCDHB16, STIP1, CNPPD1, PMS1, NPIPA5, RPL24, SPIB, PYROXD1, ADRA1A, DYNLT3, AKAP8L, LAMB2, SMIM3, RAB5B, GTF2IRD1, FICD, BTN3A2, ZNF484, VEGFA, ARK2N,
RRP15, ERC2, DGKK, EDARADD, KCNH8, NUDCD1, WRN, RNASEH1, STARD3, CBX2, CNOT3, VCAN, CKAP5, ZNF638, RPL7A, ZNF10
